Organism: Mus musculus
Source: Enrichr library RNAseq Automatic GEO Signatures Mouse
Set type: genes differentially expressed between conditions of a GEO RNA-seq study

Up-regulated or higher (250):
Fkbp5, Wars1, Clec4e, Ifit3, Rai14, Uqcc1, Dck, Nt5e, Tubb3, Bst2, mt-Co1, Ppl, Gm5431, Wdr4, Nudt16, Vnn3, Spag1, Egr1, Ddx3y, Timcc, Klf4, Slc71a2, mt-Co3, Klf9, Fxyd5,
Gm9531, Trib2, Nars2, Gm14300, Scarb2, Oasl1, Mplkip, Cdkl5, Mks1, Aldh1a2, Csprs, mt-Nd3, Cyp26a1, Kdm5d, Mrps34, A430033K04Rik, Tpcn2, Txn1, Ryr2, Eif2ak2, Herc6, Mndal, Patz1, Setd6, Nr1d1,
Ifi206, B2m, Irgc, Eif2s3y, Rbpms, Llph, Nampt, Slc7a2, H4c9, Hp, Cgnl1, Stk10, Gbp6, Ndufb10, Gps2, Vma12, Slfn8, Gvin1, BC028528, Cd14, Aamdc, Rtp4, Drap1, Rnf213, Arih2,
Mx1, Ormdl2, Pard3b, Mbnl2, Oas3, Ifi27l2a, H2-Q7, Gvin-ps2, Trim30d, Gfod1, Cd300a, Zfp212, Isg15, H2-T24, Ifi204, Arf2, Lrg1, Axl, S100a13, Dhx58, Phf11d, Gm10297, AA415398, Nckap5, mt-Atp6,
Phf11b, Snrnp35, Col16a1, Glul, Gadd45a, Qsox2, Phf11a, Ubl3, Mettl23, Agmo, Zbtb16, Xaf1, Nr1d2, Usp18, Ifit1, Ifi213, H3f3b, Caps2, Amigo2, Svip, AI607873, Sephs2, Pik3ip1, Ms4a6c, Mbd1,
Nthl1, Pisd-ps1, Haus3, Lgals9, Klhl6, Cmpk2, Rigi, Ifi208, Irf9, Gm12250, Engase, GM26602, Atl2, Eloc, Gm4841, Ifi209, Oas1a, Tmem62, Slfn1, Znf41-ps, H2-T23, Sod1, H1f2, Sap30, Kcnj2,
Cox16, GM42742, Cfap91, Vopp1, Pttg1, Gvin2, Adarb1, Rsad2, Trim30a, Oas1g, Ifi35, Cst3, Otud1, mt-Nd4, Cyp26c1, mt-Nd2, Cd5l, Mapre3, Zc3h8, Hibch, Irgm1, Ilf2, Zbp1, Dtx3l, Gm12168,
Oas2, Dnah12, Lypla1, Btg1, Tmem203, Gm2810, Ly6e, Stxbp3, Cnst, Sp100, S1pr5, Stxbp6, Ube2l6, Ifitm3, Gm10705, Znfx1, Parp12, Lgals3bp, H2-Q6, Ifi44, Prss53, Insr, Irf7, Tmed5, Samd9l,
Plekha6, Adar, Irgm2, Cd47, Fbxo22, Gm4735, Dpf3, Slfn2, Egln3, Tfb2m, Ifi211, Zfp64, Serpine1, Helz2, Rgs10, Guf1, Slc15a2, Per1, Nfkbiz, Stx16, Samsn1, Spryd7, Fabp4, Ifi203, Yy2,
Parp9, Ctsh, Rgs2, Slfn5, Ifi205, Gbp2b, Map3k6, Ms4a8a, Sgms1, Icam2, Adss1, Iigp1, Trim12a, Oasl2, Slc7a6os, Mob1b, Chmp5, Atf4, Psen2, Fzd4, Lifr, Trim34a, Daxx, Slfn4, Gm14411

Down-regulated or lower (250):
Abcg3, Acad11, Acap1, Acvr1b, Adam19, Aff3, Ago4, Ahnak2, Akap17b, Anpep, Arhgef7, Armcx2, Ass1, Atn1, Atp13a2, Atp8b2, Atxn10, Bcl11a, Bex3, Blk, Bmp1, C1ra, Cacna1e, Cacna1i, Card11,
Ccnd2, Ccng1, Ccr7, Cd19, Cd2, Cd22, Cd300ld4, Cd55, Cd74, Cd79a, Cd79b, Cdk20, Cdkal1, Cdkn2a, Cemip2, Cers4, Chst3, Ciita, Ckap4, Clca3a1, Clip2, Cln8, Clstn1, Cog5, Coro7,
Cplx2, Cracd, Crtc1, Cttn, Cxcl13, Cxcr5, Cyfip2, Cyren, Ddit4, Cr2, Dennd2c, Dip2a, Diras2, Dlg4, Dmpk, Dmwd, Eeig1, Emb, Emp1, Entpd1, Epb41l3, Epha4, Ermard, Ets1, Etv5,
Fabp7, Fam171a1, Fasn, Fchsd2, Fcmr, Fcrl2, Fcrl5, Fcrla, Fgd2, Fn1, Fscn1, Gask1b, Gbp2, Gimap3, Gimap4, Glipr2, Gm10123, Gm10177, Gm14305, Gm15501, Gm20431, GM20721, Gm21596, Gm28042, Gm43498,
Gm6158, Gm7666, Gna12, Gnaq, Gpnmb, Gpr183, Grap, Grk3, Gtf2ird1, H2-Aa, H2-DMb2, H2-Eb1, H2-Ob, Herc2, Hip1r, Hivep1, Hivep3, Hpse, Icam1, Igfbp4, Ighd, Ighm, Igkc, Iglc2, Iglc3,
Ikzf3, Il6st, Itgal, Itgb4, Kank2, Kdm2b, Kmt5a, Lama3, Lgals1, Lgalsl, Lpcat1, Lpgat1, Lpp, Lrp11, Ltb, Ly6a, Ly6d, Maf, Man1c1, Map4k1, Marco, Matk, Me3, Mfng, Mical3,
Mid2, Miga1, Mmp9, Mpc1-ps, Mpp7, Mrc1, Ms4a1, Mvb12b, Myo1b, Nckap5l, Ndrg3, Nid1, Nme4, Nnt, Npc1, Nrp1, Nt5dc2, Nxpe3, Nxpe5, Nynrin, Olfm1, Optn, Osbpl5, Padi4, Pals1,
Parvg, Pax5, Pecam1, Pgm1, Pik3c2b, Plau, Pld2, Plekha5, Plekhg5, Plp2, Plxna1, Plxnc1, Pou2af1, Ppp1r2-ps4, Prkar2b, Prkra, Prtg, Psrc1, Ptp4a3, Ptpre, R3hdm1, Rab3il1, Ralgds, Ralgps2, Rasgrp1,
Rbpj-ps3, Rcn1, Rcan3, Rhobtb1, Rhou, Rps6ka5, Rttn, Samhd1, Scamp5, Scd1, Scd2, Sec23a, Sesn3, Sh2d3c, Sh3d19, Sh3pxd2a, Siglecg, Slc16a5, Slc7a8, Slc9a7, Smo, Snn, Sntb1, Sorl1, Specc1,
Spib, Spint2, Stard3nl, Stat4, Strip2, Sulf2, Swap70, Sytl4, Tbc1d10c, Tenm4, Tet3, Tlr9, Tmed8, Tns4, Tram2, Tspan7, Usp22, Vcl, Wdfy3, Wfs1, Wipi1, Zbtb32, Zbtb4, Zfp1010, Zfp831

Set: Samhd1 Deficient Peritoneal Macrophages GSE37236 1
Study: GSE37236
